Organism: Homo sapiens
Source: Enrichr library LINCS L1000 Chem Pert
Set type: genes differentially expressed after treatment with a drug or compound
Resource: https://clue.io/

Up-regulated or higher (51):
ACSF2, AK2, ALDH4A1, ALDH9A1, ALDOA, ANGPT2, ARHGAP25, ARHGAP28, ATP2B3, BIRC2, BRD3OS, BRD4, C11orf71, CAPN9, CASQ1, CDH6, CEND1, CLEC1B, COL10A1, COL16A1, CTF1, CYLD, DAXX, DDR1, DDX5,
DTNA, GBE1, GNAI2, GPATCH1, GPATCH3, H2BC8, HAVCR1, HBB, HOMER2, HTRA1, KIF5C, LDB3, LINC00574, LSM14A, MAP2K2, MARS1, MEIS3P1, MTMR7, NBR1, NCR3, PRAF2, PUS7L, SMNDC1, TAFAZZIN, TCERG1,
YJU2

Down-regulated or lower (33):
ACOX1 TANC2 ZNF586 PLXNA1 UGDH SLC22A1 CDK16 PTPRC HSPH1 DICER1 CPNE6 MELK HTR5A RNASEH2A CPOX ARHGAP26 TALDO1 H3C11 PTK2B OR1D2 KCNH6 ZWILCH ATP2A3 ADCY9 ALOX5AP
TP53BP2 ATXN7L1 ZSCAN2 CHCHD7 ASGR2 CTRB2 KCNJ12 ADH5

Gene list: CPC013 A375 6H-s1362-10.0
